Organism: Homo sapiens
Source: Harmonizome dataset Tahoe Therapeutics Tahoe 100M Perturbation Atlas
Set type: drug perturbation
Association: gene-drug perturbation associations by differential expression of gene following drug perturbation
Measurement: gene expression by RNA-seq

Increased expression (100):
- ARHGAP22 (Rho GTPase activating protein 22)
- IMMP2L (inner mitochondrial membrane peptidase subunit 2)
- EXT1 (exostosin glycosyltransferase 1)
- AKAP12 (A-kinase anchoring protein 12)
- RPS12 (ribosomal protein S12)
- MCL1 (MCL1 apoptosis regulator, BCL2 family member)
- GBE1 (1,4-alpha-glucan branching enzyme 1)
- RPS2 (ribosomal protein S2)
- FLNB (filamin B)
- ZEB1 (zinc finger E-box binding homeobox 1)
- FRMD4A (FERM domain containing 4A)
- ENO1 (enolase 1)
- ASPH (aspartate beta-hydroxylase)
- RPS27A (ribosomal protein S27a)
- UBC (ubiquitin C)
- JMJD1C (jumonji domain containing 1C)
- HMGA2 (high mobility group AT-hook 2)
- FRMD6 (FERM domain containing 6)
- SET (SET nuclear proto-oncogene)
- ANK2 (ankyrin 2)
- CDC42BPA (CDC42 binding protein kinase alpha)
- ERC1 (ELKS/RAB6-interacting/CAST family member 1)
- SHANK1 (SH3 and multiple ankyrin repeat domains 1)
- MAPKAP1 (MAPK associated protein 1)
- PHC2 (polyhomeotic homolog 2)
- JUN (Jun proto-oncogene, AP-1 transcription factor subunit)
- TFPI (tissue factor pathway inhibitor)
- SUPT3H (SPT3 homolog, SAGA and STAGA complex component)
- SEMA3A (semaphorin 3A)
- VMP1 (vacuole membrane protein 1)
- CAPRIN2 (caprin family member 2)
- SGMS2 (sphingomyelin synthase 2)
- RABGAP1L (RAB GTPase activating protein 1 like)
- TMEM156 (transmembrane protein 156)
- HDAC9 (histone deacetylase 9)
- PHF14 (PHD finger protein 14)
- TM4SF19 (transmembrane 4 L six family member 19)
- PBX3 (PBX homeobox 3)
- SERPINE1 (serpin family E member 1)
- RPL7A (ribosomal protein L7a)
- TPM4 (tropomyosin 4)
- RPL37A (ribosomal protein L37a)
- RPL9 (ribosomal protein L9)
- DNAJC5 (DnaJ heat shock protein family (Hsp40) member C5)
- DGKI (diacylglycerol kinase iota)
- PDE4D (phosphodiesterase 4D)
- MMAB (metabolism of cobalamin associated B)
- ZBTB38 (zinc finger and BTB domain containing 38)
- CASP4 (caspase 4)
- TUT7 (terminal uridylyl transferase 7)
- RPS8 (ribosomal protein S8)
- ZC3H12B (zinc finger CCCH-type containing 12B)
- PPFIBP1 (PPFIB scaffold protein 1)
- RPS3 (ribosomal protein S3)
- PITPNC1 (phosphatidylinositol transfer protein cytoplasmic 1)
- TM4SF1 (transmembrane 4 L six family member 1)
- RPS25 (ribosomal protein S25)
- ABL1 (ABL proto-oncogene 1, non-receptor tyrosine kinase)
- ITGA2 (integrin subunit alpha 2)
- UAP1 (UDP-N-acetylglucosamine pyrophosphorylase 1)
- ASAP2 (ArfGAP with SH3 domain, ankyrin repeat and PH domain 2)
- IFI6 (interferon alpha inducible protein 6)
- USP34 (ubiquitin specific peptidase 34)
- AGAP1 (ArfGAP with GTPase domain, ankyrin repeat and PH domain 1)
- SIPA1L1 (signal induced proliferation associated 1 like 1)
- CCDC91 (coiled-coil domain containing 91)
- EFNB2 (ephrin B2)
- FER (FER tyrosine kinase)
- ZBTB20 (zinc finger and BTB domain containing 20)
- ITPR2 (inositol 1,4,5-trisphosphate receptor type 2)
- DOCK5 (dedicator of cytokinesis 5)
- DENR (density regulated re-initiation and release factor)
- PPP1R15A (protein phosphatase 1 regulatory subunit 15A)
- ENTPD7 (ectonucleoside triphosphate diphosphohydrolase 7)
- FEZ2 (fasciculation and elongation protein zeta 2)
- RAD51B (RAD51 paralog B)
- EFL1 (elongation factor like GTPase 1)
- SAMD4A (sterile alpha motif domain containing 4A)
- EEA1 (early endosome antigen 1)
- GALNT18 (polypeptide N-acetylgalactosaminyltransferase 18)
- ZNF638 (zinc finger protein 638)
- EXOC4 (exocyst complex component 4)
- KDM4C (lysine demethylase 4C)
- VEPH1 (ventricular zone expressed PH domain containing 1)
- PBRM1 (polybromo 1)
- UCHL3 (ubiquitin C-terminal hydrolase L3)
- WDR26 (WD repeat domain 26)
- ALCAM (activated leukocyte cell adhesion molecule)
- SOS2 (SOS Ras/Rho guanine nucleotide exchange factor 2)
- NPM1 (nucleophosmin 1)
- TPT1 (tumor protein, translationally-controlled 1)
- ZNF438 (zinc finger protein 438)
- SDCCAG8 (SHH signaling and ciliogenesis regulator SDCCAG8)
- BABAM2 (BRISC and BRCA1 A complex member 2)
- VPS13B (vacuolar protein sorting 13 homolog B)
- BPTF (bromodomain PHD finger transcription factor)
- RPS17 (ribosomal protein S17)
- TMEM41B (transmembrane protein 41B)
- NRDC (nardilysin convertase)
- ADAMTS6 (ADAM metallopeptidase with thrombospondin type 1 motif 6)

Decreased expression (100):
PABPC1, DLC1, ITGB1, RBPJ, RAD21, TTR, NUP58, ERO1A, MCTP1, PRRC2B, ZNF292, UBR5, HMGA1, NDRG1, NAMPT, OLA1, PPP2R2A, IGF2BP2, RLF, ACTG1, PARD3, DIAPH3, USP3, TRIO, BAZ2A,
RPL35A, GNAS, ZFAND3, TBL1XR1, KMT2E, TSC22D2, BIRC6, BHLHE40, LOC112694756, ADAM9, RTN4, PHIP, RYBP, TXNRD1, PTK2, YWHAZ, RBM39, IARS1, STC1, MKLN1, ARID2, SRPK2, POLR2A, TNFRSF10D, KMT2C,
EGR1, POU2F1, MKI67, TNFRSF10B, S100A2, RNF145, LPP, TMSB10, WAC, PUM2, RUNX1, CNOT2, LCORL, TAF1D, EPB41L2, HNRNPA2B1, DHX15, RAP1B, CCNL1, FMNL2, MARCHF6, PIK3C2A, SETD5, WDR45B, YBX1,
SCD, RPL13A, EEF2, CNOT4, PFN1, HSP90AA1, RBM25, HSP90B1, ECT2, SF3B2, EIF3H, IFRD1, AGO2, FOXO3, POTEF, TMEM123, HIF1A, PKM, SEPTIN7, PGK1, TCERG1, RPS19, UBE2D3, PDS5B, KDM3A

Set: Azithromycin (hydrate)_RKO
Azithromycin (hydrate) perturbation in RKO cell line (Tahoe Therapeutics)
